# LJP009 HCC515 24H-MLN-8054-3.33

Organism: Homo sapiens
Source: Enrichr library LINCS L1000 Chem Pert
Set type: genes differentially expressed after treatment with a drug or compound
Resource: https://clue.io/

Up-regulated or higher (38):
PLAC8, FLRT3, BIRC5, NEFH, ITGA4, SOX11, CRABP1, RBP1, RPL38, DDX3Y, OLFM1, LEPR, DLGAP5, WNT5B, KIF20A, PSRC1, CRABP2, SCN3A, CENPA, SCG5, ALDH1A3, YKT6, KIF14, TSC22D3, SLC4A4,
NR2F2, APOBEC3B, RPS11, MGP, ASS1, CDC42EP3, CYP1B1, SELL, AURKA, TNC, PLK1, KDM5D, CDC20

Down-regulated or lower (22):
- EIF2S3 (eukaryotic translation initiation factor 2 subunit gamma)
- GPD1L (glycerol-3-phosphate dehydrogenase 1 like)
- TFRC (transferrin receptor)
- QPCT (glutaminyl-peptide cyclotransferase)
- MAN1A1 (mannosidase alpha class 1A member 1)
- DHCR24 (24-dehydrocholesterol reductase)
- CLTB (clathrin light chain B)
- POLG2 (DNA polymerase gamma 2, accessory subunit)
- F13A1 (coagulation factor XIII A chain)
- IGKC (immunoglobulin kappa constant)
- BCL6 (BCL6 transcription repressor)
- TCF4 (transcription factor 4)
- SCD (stearoyl-CoA desaturase)
- ARPC4 (actin related protein 2/3 complex subunit 4)
- EIF5A (eukaryotic translation initiation factor 5A)
- S100P (S100 calcium binding protein P)
- LDLR (low density lipoprotein receptor)
- SELENOP (selenoprotein P)
- EZR (ezrin)
- CEACAM5 (CEA cell adhesion molecule 5)
- PLTP (phospholipid transfer protein)
- CEACAM6 (CEA cell adhesion molecule 6)
